Organism: Homo sapiens
Source: Enrichr library LINCS L1000 Chem Pert
Set type: genes differentially expressed after treatment with a drug or compound
Resource: https://clue.io/

Up-regulated or higher (131):
CD244 UBQLN2 DICER1 MELK APEH EIF4E HSP90B1 DSG2 KLK8 TLCD3A PAX4 HSPH1 AMZ2 NPM1 CFAP45 LOXL3 VCAM1 TAF4 PRKAG2 CYP2A6 CNTN1 OGFOD3 SYK RITA1 PLCE1
KLHL26 CALU DLEC1 CALM3 DPM2 KHDRBS3 MPIG6B HFE GNG5 CAPN10 POU5F1P4 NPM3 PPAN HINT1 CCDC90B IVNS1ABP LOXL1 ATXN10 KIRREL1 DTWD1 NREP DERA LMO4 ELAC2 AP2S1
EDEM3 EP300 GLUL DNMT3L DDX28 ZNF586 GGT1 GRN CRISP1 FBXO24 PTMA AGFG2 BFSP2 PKP3 FAM234B GNG13 ANXA4 BBX CPD PHGDH VWA7 HADH MRM2 ESR1 MIS18A
AGO2 TBC1D1 AKR1C2 PNLIPRP2 COL1A1 ADCYAP1 ABL1 A4GALT ADRA2C HIGD1B AKR7A2 FNBP1 C5 B4GALT4 EXOSC8 REG1CP TBC1D9B CST8 TKFC GTPBP1 LOX GTF2H3 CBFA2T2 FOSL2 ABCA2
PRY LIMCH1 CCL25 OAT PHKB HNRNPH2 KNL1 BCL6 LSM14A BSPRY HNF4G NAXD CFH HMG20B RPA2 TMEM97 RER1 AGGF1 RTN3 FSCN1 BAP1 ASRGL1 CCND1 CDHR1 OTULINL
DHRS7 IGHM NOTCH1 KLRC3 ETV2 NCR3

Down-regulated or lower (266):
NRTN, GFRA3, FBXW4P1, ART3, GNB3, HESX1, HROB, SHC1, DOT1L, FRAT1, FERMT2, EVX1, DNAJC9, CYB561D2, ATF4, PPP1R13B, MIF, ANKHD1, HLA-DRA, ANXA2P3, GNAT1, CRB1, APPBP2, GNPDA1, KIF14,
COPB2, CDC14A, ATP9A, AP4S1, APAF1, ARHGEF10, ASB1, H2AC4, BIN1, HFE, ATP6V0A1, CLN3, ARF1, DPF2, CCL5, DDX43, CES3, OXCT1, PSMG1, NR1H2, CACNB1, GRB10, PLXNA1, BLCAP, CLEC5A,
CAPNS1, AKAP9, PIGB, CD8A, BTN3A1, IL1B, NRP1, ILK, NENF, GABRG2, ADAM5, FH, PCM1, GPATCH3, FUBP1, KDELR2, AP1M2, ADAMTS7, ELAVL1, CYP2D6, CD47, COPE, ARSB, HCN2, DCP1A,
FLOT1, COL5A1, TMEM230, CDH18, ADGRA2, CD55, ADGRB3, ST3GAL5, RAB31, CLDN18, DEGS1, CDC16, DICER1, CALU, TGFBR2, ARAP3, DIDO1, CAP2, CCL18, ARIH2, SSTR3, KYAT3, CLTC, CD33, COX5B,
GUCY1A2, COX7A2, ARHGEF40, CCN2, ATP6V0A2, WASF3, ALDH6A1, DLK2, CHST3, LAGE3, AFF1, HAMP, NFIL3, HBB, PAICS, BEND5, GPLD1, PTPRC, AXIN1, HAT1, ATF5, ARMC8, CCDC40, ALG12, SACK1E,
STAT5B, GOLGB1, DAXX, CALM1, CDKL5, CACNG2, CPNE6, H2AC6, DVL2, DTNB, LAMA3, LINC00574, EFNA4, DUSP4, CLTB, ERG, AGGF1, BCLAF1, HLA-DMA, LINC01565, DCPS, ATXN7L1, CD86, RAB3GAP1, CDK2,
CACNG1, CNOT4, PSME2, ELF5, IKBKE, CDHR5, IDH2, XBP1, AMH, RPS6KA1, CASP6, FOLH1, CENPA, GFI1B, WIPF2, NT5DC2, BRF2, ADCY1, DCAKD, AMD1, ADO, TIMM17B, LRRC41, ITGB5, FGF18,
LSR, PTK2, DNAJA2, FGFR1, ADAM17, GRM8, RASA1, RRN3, ABCF2, COL19A1, NUBP2, C2CD2, ARMCX5, RPL18, BCL6, PAPPA2, COL4A6, MAP2K7, JMJD6, ZC2HC1C, COX7B, KCNK15, DNASE2, CIAO3, GUCA2B,
TRAM2, AKT3, CSPG4, ASMT, BRD3, GTF2A1, BNIP3L, ACOT13, PARP2, ATP8B4, ABI2, AKTIP, ARL1, IKBKB, BAD, RPN1, ENPP1, AUP1, H2BC5, ATP6V1D, ASTN1, FGFR2, GAD2, CASP10, ACTB,
DBN1, RAB27A, CCDC33, AKR1C1, CCL22, BABAM2, ELMO1, BCKDHB, CASKIN2, DNAJC4, CLDN9, ARTN, ARHGDIB, ABHD2, RETREG2, AKAP13, POP4, CDH2, ERG28, ATP5MJ, TXNL4B, CRYBB1, GK, DHRS7B, HNRNPC,
GRK3, ANKRD2, ARHGAP35, CDC14B, COA1, H2AC8, ADM, ACTR5, ARPC4, LDHC, CACNA1I, ADGRE3, ESRRA, CHD8, CHKB, ARHGAP33

Gene list: CPC001 HCC515 24H-z-leu3-vs-10.0
